Organism: Homo sapiens
Source: Harmonizome dataset CM4AI KOLF21J CRISPRi Gene Perturbation Atlas
Set type: gene perturbation
Association: gene-gene perturbation associations by differential expression of gene A following perturbation of gene B
Measurement: gene expression by RNA-seq

Increased expression (198):
FAM131C, FANCC, KAZALD1, C8orf48, AGXT2, LOC390937, SH2D7, FOXD1, PCDHGA12, GNAT3, ZAR1L, SPATA9, LCNL1, TEKTL1, FAM9B, CELF3, CCL27, CIBAR2, BIRC5, SLC39A5, ADH1B, SKOR1, CYP4A11, IL5RA, TMEM132C,
RAB13, CABP4, BLK, THRSP, CYP4F12, STAP1, LOC102724877, STEAP4, SERTM1, SPACA5, CYP7A1, MRC1, VSX1, CDK13, B3GNT8, NPIPA3, S100A1, RGPD4, MROH2B, ABCG5, KHDC3L, SFTPB, OR4F17, HSPA6, C1QTNF9B,
MCHR2, ARX, SELP, SMIM26, OTULINL, ACOD1, CCDC187, H2AC1, SMIM31, CFAP97D2, H2BK1, TBC1D3I, CSNK2A2IP, CATSPERH, ARL14EPL, SMCP, MOV10L1, SCN2B, XAF1, IZUMO3, DUXB, SIGLECL1, TMEM212, NTRK1, USH1G,
RAB41, TACSTD2, MYH13, FOXI2, PCK1, PLD4, LRRC72, FOXD4L1, TMEM276-ZFTRAF1, B4GALNT1, TPSB2, RNASE11, NKX6-3, MAP3K19, SMIM23, NOX1, GCOM1, CXCR3, NMBR, HHLA2, LRRC43, LRRC46, EBF2, PCDHGB5, HGFAC,
SLC6A13, ALDH3B2, CGB7, GSTA2, SIGLEC16, GDPD3, TH, GOLGA8N, C8B, CTAGE15, CHRNA1, KLK11, KISS1, ISLR, COX7B2, OTOP2, IFNL4, CLEC1A, PYHIN1, BACC1, TRPM5, FOXP3, CCDC166, HTR4, EPX,
PPP1R27, NEUROD2, TGM7, GRSF1, GOLGA8G, C22orf31, C5orf46, TAS2R41, GPBAR1, ANKRD30B, KRT13, HCAR1, PRSS54, FAM25G, DNAH8, HIGD1C, ABRA, ANXA2R, MBNL1, JSRP1, ADRA2B, EBI3, APOOL, NECAB2, RHBDD3,
JRKL, EDARADD, SMARCD1, HLA-DOA, CTHRC1, MXRA8, CBX5, MYCBP, RMI2, HNF1A, LOXL4, SERTM2, ALOX15, POTEF, RFTN2, RAD51, GOLGA2, KHDC4, NREP, NEIL2, CHRNA6, SLC4A2, PEX5, BTBD17, ANKRD34B,
HSPA2, LARGE1, BACE1, ENGASE, ATG7, CLASP1, HLA-F, MFSD1, ATP1A1, SLC16A3, RND3, SYNGR1, DENND6A, ILKAP, SEZ6, ZNF724, PGAP4, H1-2, FGF20, RAB14, TRMT1, URB1, AMZ1

Decreased expression (101):
- LRRC26 (leucine rich repeat containing 26)
- TRPA1 (transient receptor potential cation channel subfamily A member 1)
- TFPI (tissue factor pathway inhibitor)
- RDH16 (retinol dehydrogenase 16)
- CPLANE2 (ciliogenesis and planar polarity effector complex subunit 2)
- SYT5 (synaptotagmin 5)
- NOTO (notochord homeobox)
- PTH2 (parathyroid hormone 2)
- CEP72 (centrosomal protein 72)
- MRPL52 (mitochondrial ribosomal protein L52)
- LST1 (leukocyte specific transcript 1)
- COLEC10 (collectin subfamily member 10)
- RNF169 (ring finger protein 169)
- PFAS (phosphoribosylformylglycinamidine synthase)
- GABRA4 (gamma-aminobutyric acid type A receptor subunit alpha4)
- PSCA (prostate stem cell antigen)
- KCNE4 (potassium voltage-gated channel subfamily E regulatory subunit 4)
- TNS4 (tensin 4)
- OR2AJ1 (olfactory receptor family 2 subfamily AJ member 1)
- FGF4 (fibroblast growth factor 4)
- ZNF648 (zinc finger protein 648)
- ASPA (aspartoacylase)
- RAB7B (RAB7B, member RAS oncogene family)
- CD274 (CD274 molecule)
- COX7A1 (cytochrome c oxidase subunit 7A1)
- PROZ (protein Z, vitamin K dependent plasma glycoprotein)
- SLC2A2 (solute carrier family 2 member 2)
- DUSP8 (dual specificity phosphatase 8)
- PHF24 (PHD finger protein 24)
- LYPD5 (LY6/PLAUR domain containing 5)
- MSMP (microseminoprotein, prostate associated)
- TEX46 (testis expressed 46)
- TYR (tyrosinase)
- LYNX1 (Ly6/neurotoxin 1)
- HK3 (hexokinase 3)
- MYH15 (myosin heavy chain 15)
- CALCA (calcitonin related polypeptide alpha)
- VMA22 (vacuolar ATPase assembly factor VMA22)
- CXCL16 (C-X-C motif chemokine ligand 16)
- ALDH3B1 (aldehyde dehydrogenase 3 family member B1)
- FBXO47 (F-box protein 47)
- C20orf204 (chromosome 20 open reading frame 204)
- ADAM32 (ADAM metallopeptidase domain 32)
- UBXN4 (UBX domain protein 4)
- NAV3 (neuron navigator 3)
- HSPA1A (heat shock protein family A (Hsp70) member 1A)
- WRN (WRN RecQ like helicase)
- MNT (MAX network transcriptional repressor)
- FSD2 (fibronectin type III and SPRY domain containing 2)
- PRAM1 (PML-RARA regulated adaptor molecule 1)
- FER (FER tyrosine kinase)
- PLPPR5 (phospholipid phosphatase related 5)
- TDRD7 (tudor domain containing 7)
- KLHL18 (kelch like family member 18)
- XIRP2 (xin actin binding repeat containing 2)
- NUSAP1 (nucleolar and spindle associated protein 1)
- KCTD9 (potassium channel tetramerization domain containing 9)
- TROAP (trophinin associated protein)
- DMD (dystrophin)
- CEACAM1 (CEA cell adhesion molecule 1)
- VPS54 (VPS54 subunit of GARP complex)
- ST3GAL6 (ST3 beta-galactoside alpha-2,3-sialyltransferase 6)
- CTH (cystathionine gamma-lyase)
- SLC4A9 (solute carrier family 4 member 9)
- PRB3 (proline rich protein BstNI subfamily 3)
- PPIC (peptidylprolyl isomerase C)
- NMT2 (N-myristoyltransferase 2)
- CCDC8 (coiled-coil domain containing 8 subunit of 3M complex)
- ZYG11B (zyg-11 family member B, cell cycle regulator)
- GNB5 (G protein subunit beta 5)
- ZDHHC1 (zDHHC palmitoyltransferase 1)
- RASIP1 (Ras interacting protein 1)
- RGS7 (regulator of G protein signaling 7)
- ANXA11 (annexin A11)
- GUCD1 (guanylyl cyclase domain containing 1)
- ANTXR2 (ANTXR cell adhesion molecule 2)
- FAM229A (family with sequence similarity 229 member A)
- BMPR1B (bone morphogenetic protein receptor type 1B)
- ATP1A4 (ATPase Na+/K+ transporting subunit alpha 4)
- DCAF12L2 (DDB1 and CUL4 associated factor 12 like 2)
- AKAP13 (A-kinase anchoring protein 13)
- S1PR2 (sphingosine-1-phosphate receptor 2)
- RLN1 (relaxin 1)
- TMEM169 (transmembrane protein 169)
- P2RY1 (purinergic receptor P2Y1)
- RPL12 (ribosomal protein L12)
- PSPC1 (paraspeckle component 1)
- E4F1 (E4F transcription factor 1)
- ANO5 (anoctamin 5)
- CAPN2 (calpain 2)
- GNA14 (G protein subunit alpha 14)
- CRAT (carnitine O-acetyltransferase)
- MARCHF3 (membrane associated ring-CH-type finger 3)
- CACNB4 (calcium voltage-gated channel auxiliary subunit beta 4)
- NAB2 (NGFI-A binding protein 2)
- GRB2 (growth factor receptor bound protein 2)
- RGPD5 (RANBP2 like and GRIP domain containing 5)
- IFT70B (intraflagellar transport 70B)
- IL1A (interleukin 1 alpha)
- SHLD3 (shieldin complex subunit 3)
- PGAM2 (phosphoglycerate mutase 2)

Set: ARFGAP1
ADP-ribosylation factor GTPase activating protein 1. The protein encoded by this gene is a GTPase-activating protein, which associates with the Golgi apparatus and which interacts with ADP-ribosylation factor 1. The encoded protein promotes hydrolysis of ADP-ribosylation factor 1-bound GTP and is required for the dissociation of coat proteins from Golgi-derived membranes and vesicles. Dissociation of the coat proteins is required for the fusion of these vesicles with target compartments. The activity of this protein is stimulated by phosphoinosides and inhibited by phosphatidylcholine. Alternative splicing results in multiple transcript variants. [provided by RefSeq, Jul 2013] (NCBI Entrez Gene Database, 55738)
